Gene set: CPC001 PC3 24H-resveratrol-10.0
Species: Homo sapiens
Database: Enrichr library LINCS L1000 Chem Pert
Set type: genes differentially expressed after treatment with a drug or compound
Resource: https://clue.io/

Up-regulated or higher (20):
CASP10 NUDT21 NPBWR2 ST6GALNAC2 SPATA6 SOX11 SGF29 DSG2 CD8A TMEM94 CD86 PAPPA2 CNPPD1 APEH AURKA MAPKBP1 GPD2 CFH ADCYAP1 ITGAE

Down-regulated or lower (9):
- ADRA2B (adrenoceptor alpha 2B)
- AMDHD2 (amidohydrolase domain containing 2)
- ATF1 (activating transcription factor 1)
- ATP2B2 (ATPase plasma membrane Ca2+ transporting 2)
- FTSJ1 (FtsJ RNA 2'-O-methyltransferase 1)
- HNRNPH3 (heterogeneous nuclear ribonucleoprotein H3)
- LMO4 (LIM domain only 4)
- STMN1 (stathmin 1)
- TRAM2 (translocation associated membrane protein 2)
